# Azithromycin (hydrate)_AN3 CA

Organism: Homo sapiens
Source: Harmonizome dataset Tahoe Therapeutics Tahoe 100M Perturbation Atlas
Set type: drug perturbation
Association: gene-drug perturbation associations by differential expression of gene following drug perturbation
Measurement: gene expression by RNA-seq

Azithromycin (hydrate) perturbation in AN3 CA cell line (Tahoe Therapeutics)

Increased expression (100):
PRKG1, RPS12, MYOF, FNIP1, RPS2, VEGFA, BNIP3, FRMD6, TEAD1, ACTG1, IMMP2L, ANKRD12, RFX2, AKAP12, TSC22D1, PDK4, TRPM7, HMGA1, MXI1, GBE1, TMEM41B, ADIPOR2, SON, RPS8, KAT6B,
ANO6, ANK2, NCOR2, WDR26, LRRFIP1, ARIH1, CREM, NFAT5, ID2, ASAP1, DSCAM, HNRNPU, EPC2, EFNA5, RPL37A, PITPNC1, PPIL4, NBEA, RABEP1, XPO1, HIVEP2, IPO7, NCOA6, RPS23, FMNL2,
EGLN1, SH3PXD2A, ITGA2, CABIN1, GTF2IRD1, LOC102724023, CLIP2, YLPM1, DOCK11, TMF1, STXBP5, CADM2, MAPT, RTF1, MMADHC, ARRDC3, EZR, KIDINS220, SLC2A3, OFD1, OSBPL8, VMP1, CUX1, COL5A2, DMXL1,
MRPS31, H1-2, MICU1, ATP2B1, SFSWAP, GMDS, CTNNB1, PPFIA1, LOXL2, COXFA4L2, EGFR, SRGAP1, VIM, RAB11FIP3, DOCK5, MCU, PSD3, IGF2BP2, MYO9A, GTF2H1, SNX30, DENND4C, EIF3J, TAC4, ZBTB40

Decreased expression (100):
MEST, HSP90B1, PEG10, HSPA5, DLG1, CENPF, PTMA, PABPC1, HNRNPA2B1, TMSB4X, MEOX2, GAPDH, CANX, NFIB, RAD21, TUBB, MKI67, ARL6IP1, MGP, CALR, COL1A2, NFIA, EEF2, SCD, DIAPH3,
TOP2A, SOX4, TOP2B, ZNF292, PRKDC, MARCHF6, FTL, AP3B1, RPLP1, PDGFC, MATR3, NIPBL, YBX1, ELOVL5, KMT2C, MIS18BP1, GARS1, DYNC1H1, EYA1, TPK1, KNL1, QKI, TXNRD1, ASPM, KIF11,
TMSB10, HIF1A, HMGB2, NUCKS1, HDLBP, ZFAND3, TIMP1, MT2A, P4HB, FCHSD2, OLA1, PJA2, ITGAV, PDIA3, RPS19, PELI1, RPL35A, FAF1, PPP2CA, PIK3R1, TRA2A, TTK, ENAH, PDE4D, RANBP17,
FGFR2, NDRG1, TBL1XR1, CMSS1, BCOR, HMGB1, SMC4, FTH1, ACSL4, OGA, LOC112694756, WBP11, MACF1, COTL1, CCNI, CHD9, NFKBIZ, SSBP2, SF3B2, TPX2, THSD4, GPC6, NPR2, SMC3, TBL1X
